Gene set: CPC007 VCAP 24H-k784-3131-10.0
Species: Homo sapiens
Database: Enrichr library LINCS L1000 Chem Pert
Set type: genes differentially expressed after treatment with a drug or compound
Resource: https://clue.io/

Up-regulated or higher (88):
AKAP9, GGA2, IFT81, CEP97, ENPP1, CDX1, CLCNKB, FGA, IL16, COL4A3, DCAF8, ARHGAP19, ARHGAP33, ASMTL, ARID1A, NRBP1, KBTBD2, TMEM230, ADAMTS8, SYNE2, MGAT4C, CCDC6, HSP90B1, APMAP, OGFOD1,
INHBE, COCH, STK38, SIRT3, PCM1, BNC2, P2RY14, ISL1, BMP3, ESR1, RBCK1, PRRX1, CDC42EP4, NPM1, PNMA2, HEATR1, PRKCI, ARHGAP22, APOH, FFAR2, AKR1A1, AKAP8L, ITGBL1, XPNPEP2, ACRV1,
DGCR6L, MAGOHB, ARPC4, CDC42EP1, LEPR, PDE4DIP, HSPH1, DICER1, ERG28, EN1, P2RY2, ABCC8, ELSPBP1, APOL1, PTK2B, ARPC2, CAPZA2, NPHS1, TPI1, ARHGAP35, GPC4, MYCBP, MELK, EPB41L1, CDC14B,
KRT19P2, AKIRIN2-AS1, CASP1, HDC, HFE, KDM5B, FAM149B1, HTR3A, ABCC6, HLA-DRA, DIPK2B, KERA, HBB

Down-regulated or lower (105):
- ZNF83 (zinc finger protein 83)
- RNH1 (ribonuclease/angiogenin inhibitor 1)
- DOCK2 (dedicator of cytokinesis 2)
- NIBAN1 (niban apoptosis regulator 1)
- ADGRE5 (adhesion G protein-coupled receptor E5)
- SRC (SRC proto-oncogene, non-receptor tyrosine kinase)
- CCSER2 (coiled-coil serine rich protein 2)
- CMA1 (chymase 1)
- DPY19L2P2 (DPY19L2 pseudogene 2)
- CAPN1 (calpain 1)
- APOA1 (apolipoprotein A1)
- ZNF821 (zinc finger protein 821)
- SPP1 (secreted phosphoprotein 1)
- SNTB2 (syntrophin beta 2)
- TIMP2 (TIMP metallopeptidase inhibitor 2)
- HILPDA (hypoxia inducible lipid droplet associated)
- CMPK1 (cytidine/uridine monophosphate kinase 1)
- EIF1 (eukaryotic translation initiation factor 1)
- WDR7 (WD repeat domain 7)
- LINC01565 (long independently transcribed non-coding RNA 1565)
- COG7 (component of oligomeric golgi complex 7)
- ARL4C (ARF like GTPase 4C)
- FERMT2 (FERM domain containing kindlin 2)
- COL6A1 (collagen type VI alpha 1 chain)
- CSNK2A2 (casein kinase 2 alpha 2)
- CHST4 (carbohydrate sulfotransferase 4)
- RAI14 (retinoic acid induced 14)
- P2RY13 (purinergic receptor P2Y13)
- BAD (BCL2 associated agonist of cell death)
- KCNJ13 (potassium inwardly rectifying channel subfamily J member 13)
- ATF7IP (activating transcription factor 7 interacting protein)
- CDC42 (cell division cycle 42)
- TLE1 (TLE family member 1, transcriptional corepressor)
- KNL1 (kinetochore scaffold 1)
- ACSL5 (acyl-CoA synthetase long chain family member 5)
- COMMD9 (COMM domain containing 9)
- CNOT6 (CCR4-NOT transcription complex subunit 6)
- IGFBP1 (insulin like growth factor binding protein 1)
- RHPN1-AS1 (RHPN1 antisense RNA 1)
- IKBKB (inhibitor of nuclear factor kappa B kinase subunit beta)
- GLOD4 (glyoxalase domain containing 4)
- ART3 (ADP-ribosyltransferase 3 (inactive))
- CSTF1 (cleavage stimulation factor subunit 1)
- HNF4A (hepatocyte nuclear factor 4 alpha)
- CR2 (complement C3d receptor 2)
- CPNE1 (copine 1)
- KDM5A (lysine demethylase 5A)
- PIK3R3 (phosphoinositide-3-kinase regulatory subunit 3)
- EML3 (EMAP like 3)
- EAF2 (ELL associated factor 2)
- CALM3 (calmodulin 3)
- GPR161 (G protein-coupled receptor 161)
- MAPKAPK2 (MAPK activated protein kinase 2)
- THAP11 (THAP domain containing 11)
- EXOC7 (exocyst complex component 7)
- CASP10 (caspase 10)
- CD4 (CD4 molecule)
- EVPL (envoplakin)
- CAPN6 (calpain 6)
- FBXO11 (F-box protein 11)
- SCP2 (sterol carrier protein 2)
- CA14 (carbonic anhydrase 14)
- SNCA (synuclein alpha)
- CETN3 (centrin 3)
- CSPG5 (chondroitin sulfate proteoglycan 5)
- ABCF1 (ATP binding cassette subfamily F member 1)
- CIB2 (calcium and integrin binding family member 2)
- E2F1 (E2F transcription factor 1)
- PGRMC1 (progesterone receptor membrane component 1)
- CALM1 (calmodulin 1)
- CARTPT (CART prepropeptide)
- SLC35F2 (solute carrier family 35 member F2)
- BEGAIN (brain enriched guanylate kinase associated)
- SLC25A46 (solute carrier family 25 member 46)
- BMAL1 (basic helix-loop-helix ARNT like 1)
- G6PC2 (glucose-6-phosphatase catalytic subunit 2)
- FAM120A (family with sequence similarity 120 member A)
- FBP2 (fructose-bisphosphatase 2)
- ADORA3 (adenosine A3 receptor)
- PRKACA (protein kinase cAMP-activated catalytic subunit alpha)
- GOLPH3L (golgi phosphoprotein 3 like)
- ZNF862 (zinc finger protein 862)
- ERBB2 (erb-b2 receptor tyrosine kinase 2)
- SEC61A2 (SEC61 translocon subunit alpha 2)
- SENP6 (SUMO specific peptidase 6)
- PTPN21 (protein tyrosine phosphatase non-receptor type 21)
- MOG (myelin oligodendrocyte glycoprotein)
- SPTAN1 (spectrin alpha, non-erythrocytic 1)
- ERBB3 (erb-b2 receptor tyrosine kinase 3)
- CD84 (CD84 molecule)
- PLCB3 (phospholipase C beta 3)
- ETHE1 (ETHE1 persulfide dioxygenase)
- FKSG49 (hepatocellular carcinoma-associated antigen HCA25b)
- GPER1 (G protein-coupled estrogen receptor 1)
- NGRN (neugrin, neurite outgrowth associated)
- CPNE3 (copine 3)
- GYS1 (glycogen synthase 1)
- ATP7A (ATPase copper transporting alpha)
- KCNJ14 (potassium inwardly rectifying channel subfamily J member 14)
- C19orf53 (chromosome 19 open reading frame 53)
- APAF1 (apoptotic peptidase activating factor 1)
- EIF1AX (eukaryotic translation initiation factor 1A X-linked)
- CNGB1 (cyclic nucleotide gated channel subunit beta 1)
- ZNF91 (zinc finger protein 91)
- CNOT4 (CCR4-NOT transcription complex subunit 4)
